# Developmental Transcription Factor Genes Bound By Suz12 PMID16630818

Organism: Mus musculus
Source: Enrichr library HDSigDB Mouse 2021
Set type: gene signatures collected for Huntington's disease research
Resource: https://www.hdinhd.org/

Genes (326):
Dmrt1, Mafb, Hoxc8, Foxd3, Lhx6, Wt1, Ebf3, Mllt3, Six6, Gata2, Ptf1a, Ovol1, Vax2, Pax3, Dlx5, Foxc2, Hoxb4, Phox2b, Rax, Osr1, Erg, Pparg, Shox2, Foxd2, Scrt1,
Irx1, Runx3, Atoh1, Hoxb9, Isl2, Nkx2-6, Otp, Hoxa10, Lhx1, Lmx1a, Nr4a3, Neurog2, Cacna1a, Nfic, Tfap2c, Sim1, Dlx4, Tbx4, Neurog3, Hoxd8, Skor1, Pou3f1, Klf14, Dmrt2, Runx1,
Hopx, Zfpm1, Bnc1, Zic1, Zfpm2, Dach2, Atoh7, Tbx20, Alx3, Cbx4, Prickle1, Hoxd4, Lhx9, Lmo1, Esrrg, Gsc, Rbbp4, Hoxc5, Dbx1, Ebf2, Hoxb1, Irx3, Evx1, Sox3, Hoxb5,
Olig1, Hlx, Fli1, Lmx1b, Rara, Nkx2-2, Zbtb16, Prrx1, Foxg1, Hoxb3, Meis2, Ascl1, Irx5, Osr2, Cdx2, Foxf1, Cited1, Hand1, Lmo2, Pou4f3, Ern1, En2, Celf3, Dlx1, Pax8,
Fezf2, Lbh, Hoxd10, Sp5, Cebpa, Pknox2, Zeb2, Hoxc11, Onecut1, Irx4, Insm1, Lbx2, Tcf21, Nelfa, Zfhx4, Hoxa13, Barx1, Pax9, Hoxd11, Gsc2, Egr2, Tbx18, Mllt6, Hoxa9, Gata6,
Hoxa1, Foxd1, Otx2, Hoxd12, Hoxc12, En1, Gbx2, Pou4f2, Hoxa3, Pitx2, Foxa1, Bhlhe22, Foxb1, Barhl2, Lmntd2, Vsx2, Lhx2, Nkx1-1, Hey1, Hoxd3, Myod1, Mkx, Ascl4, Gsx2, Dlx2,
Hic1, Meox2, Jun, Anks1b, Npas2, Lhx5, Tbx1, Hoxb6, Olig3, Elavl2, Dmrta2, Irx6, Msc, Dach1, Bcl6, Klf9, Tcf15, Etv5, Sox14, Nkx1-2, Foxa2, Emx1, Nr2e1, Vsx1, Six5,
Lhx4, Evx2, Gata3, Hoxa4, Hoxc10, Ing1, Foxp4, Epas1, Sox6, Hes2, Egr3, Hoxb8, Barhl1, Pura, Nkx3-2, Prox1, Gata5, Meis1, Klf4, Dlx3, Btg4, Hoxd13, Ebf1, Tfap2d, Alx4,
Bhlhe23, Onecut2, Neurod1, Eomes, Sox12, Hmx3, Twist1, Mesp1, Hoxa2, Gsx1, Six2, Six1, Metrnl, Irx2, Hoxc6, Atoh8, Foxe1, Zbtb7a, Foxl2, Pax5, Sp8, Olig2, Ikzf3, Nkx6-2, Isl1,
Nfatc1, Npas1, Pou3f4, Sox21, Gata4, Sox9, Hnf1b, Tbr1, Pou3f2, Hoxa7, Bsx, Pax7, Eya4, Bhlhe41, Foxl1, Gfi1, Tlx2, Esx1, Nrl, Hhex, Neurog1, Tbx21, Hoxa6, Eya2, Bmi1,
Rbbp7, Hr, Pitx1, Hoxa5, Sox17, Cux2, Chd5, Pgr, Nr2f1, Hoxb7, Cdx4, Sox8, Sall1, Hmx2, Meis3, Tbx3, Foxp2, Six3, Hsf4, Tal1, Neurod2, Nr2f2, Btg2, Figla, Barx2,
Lhx8, Zic4, Myf6, Nkx6-1, Dmrt3, Hoxc4, Sim2, Ezh2, Tbx15, Cbx7, Phox2a, Runx2, Phc2, Pax6, Hoxb13, Hoxd1, Hes3, Hoxc9, Pou4f1, Hlf, Nkx2-1, Tle3, Hes7, Cbx8, Rxrg,
Bhlhe40, Vgll2, Plagl1, Hoxd9, Hoxa11, Satb1, Helt, Hmgn2, Tbx2, Tfap2b, Hoxc13, Foxj1, Pax1, Npas3, Mnx1, Pdx1, Hoxb2, Dlx6, Gzf1, Msx1, Hand2, Ikzf1, Tbx5, Pcgf5, Ebf4,
Nlk

Study: PMID:16630818
